Organism: Homo sapiens
Source: Harmonizome dataset NIBR DRUG-seq U2OS MoA Box Gene Expression Profiles
Set type: drug perturbation
Association: gene-drug perturbation associations by differential expression of gene following drug perturbation
Measurement: gene expression by RNA-seq

Increased expression (7):
- RPL12 (ribosomal protein L12)
- NT5C (5', 3'-nucleotidase, cytosolic)
- NBEAL1 (neurobeachin like 1)
- RPL35 (ribosomal protein L35)
- SMIM29 (small integral membrane protein 29)
- APRT (adenine phosphoribosyltransferase)
- CST3 (cystatin C)

Decreased expression (2):
RAB7B, KLK6

Gene list: BD-48-JW52_1uM
Dose=1uM, (R)-6-(4-(Morpholinomethyl)phenyl)-N-(1-phenylethyl)-7H-pyrrolo[2,3-d]pyrimidin-4-amine, Inhibitors of Signal Transduction Pathways;Receptor Tyrosine Kinase Inhibitors targeting EGFR, ERBB2, KDR (Novartis, 10158668)
Link: https://pubchem.ncbi.nlm.nih.gov/compound/10158668
